Gene list: BRD-A15079084_phorbol-12-myristate-13-acetate (PMA)_NOMO1_6.0_h_10.0_um
Species: Homo sapiens
Database: Harmonizome dataset LINCS L1000 CMAP Signatures of Differentially Expressed Genes for Small Molecules
Set type: small molecule perturbation
Association: gene-small molecule associations by differential expression of gene following small molecule perturbation
Measurement: gene expression by L1000 assay

Increased expression (170):
1060P11.3 A2M ACSL3 ADM ALDH1A3 ANKRD10 ANXA5 AQP9 AREG ARHGEF7 ASNS ASPN ATF3 AZIN1 BCAT1 BCL2A1 BMP2 BTG1 BTG2 BTG3 C5AR1 C6orf62 CCL20 CCL4 CCND2
CCRL2 CD52 CD86 CD9 CEP15 CHST15 CLEC5A COL10A1 CTSL CXCL2 CXCL3 CXCL8 CYP1B1 DCSTAMP DDIT4 DNAJB9 DOCK4 DSE DUSP4 DUSP5 DUSP6 EGR1 EGR2 EIF5 EMP1
ENC1 EPAS1 ETS2 F3 FABP4 FCMR FERMT2 FEZ1 FHL1 FHL2 FHOD3 FN1 FOXO1 G0S2 GADD45B GATA6 GEM GOLT1B GPC1 GSDME HBEGF HERPUD1 HMOX1 ICAM1 IER3
IL1A IL1B IL1R1 IL1RN INHBA INSIG1 IRF7 ITGAV JAG1 JUNB LAMB3 LAMC2 LHFPL2 LIF LITAF MAFF MAP1LC3B MFAP2 MICAL2 MIR22HG MME MMP10 MMP12 MMP19 MMP7
MT1E NCF2 NFKBIA NR4A3 NT5E OPTN PDE4A PDGFA PDLIM3 PEA15 PHLDA1 PHLDA2 PID1 PLA2G7 PLAT PLAU PLAUR PLEK2 PLIN2 PLXNA1 PMEPA1 PPARG PPP1R15A PSD3 PTGS2
PTPRE RAPGEF2 RB1CC1 RELB RGCC RHOC RYBP SARS1 SAT1 SDC2 SDC4 SEMA3C SERPINE1 SFRP4 SLC5A3 SLC7A11 SOX4 SOX9 SPINK1 SPOCK1 SPON2 SPP1 SPRY2 SQSTM1 STK38L
STX1A SULF1 TBX3 TGIF1 TGM2 THBS1 TIMP3 TMEM158 TNFAIP3 TREM1 TRIB1 TSC22D1 TUBB2A VCAN VEGFA WARS1 XIST ZEB1 ZFP36L1 ZMIZ1

Decreased expression (120):
LY75, TMED3, SLC37A4, TRIM22, CLEC11A, PSMB8, CYBA, JPT1, CXCR4, MFSD1, MS4A6A, BIRC5, PLAGL1, ADA2, DDB2, RPS27L, TOP2A, MNDA, LTF, PLK1, CFD, JADE2, F13A1, VAMP8, GATM,
LYZ, GINS2, HOXA10, ANK3, CCND3, PROM1, KBTBD11, MRPL12, TMT1A, BEX1, MYCBP, ERLIN2, MGST2, SPINK2, CXCL12, TSPAN8, TYMS, STOM, GLRX, CD320, COG4, RPA1, UNG, MGLL, AKR7A2,
TENT5A, CDKN2C, CSTA, NR2F2, CA12, LMO2, PRC1, IMPA2, LPCAT1, EIF1AY, SUV39H1, CYTL1, PCNA, ENPP2, KIT, DUT, IFITM2, TNFSF13, PYCARD, S100A7, ASRGL1, CEACAM6, NUP210, FAM111A, TMEM106C,
ALDH1A1, PLAC8, ERLIN1, PYGL, ADISSP, FAM216A, GOLGA8H, MCM3, QDPR, NHERF1, SKP2, ICMT, BDH1, MCM2, CTSC, ACAT1, SLC27A2, ANP32E, RNASE2, CEACAM1, KDM5D, S100A9, PSMG1, AK2, BST2,
UBE2C, LIG1, SEL1L3, PXMP2, BLVRA, DHFR, SLPI, CCNA2, CEBPA, PEBP1, BCL2, UGT2B28, CBR1, IGFBP2, DEFB1, TCN1, RASA4, DDX3Y, CTSG, PPA1
